Organism: Homo sapiens
Source: Enrichr library LINCS L1000 Chem Pert
Set type: genes differentially expressed after treatment with a drug or compound
Resource: https://clue.io/

Up-regulated or higher (53):
DHRS2 VNN1 CHAC1 KIZ NUPR1 KCNMA1 IFRD1 BHLHE41 SERPINE2 TSC22D3 ASNS ARHGEF2 DACT1 ARID5B SLC7A11 SLC38A1 CARHSP1 TXNIP ABLIM1 BASP1 BCAT1 TNFAIP6 S100A12 FTH1 DDIT3
DPYSL3 PHGDH EPAS1 DOCK4 MAGEA3 SERPINA5 C7 RGS5 STC2 CPE DLK1 DAPK1 YARS1 DDIT4 KIF5C PRUNE2 RAMP1 PLLP NFIL3 PDGFRA HERPUD1 XBP1 ARG2 ZFP36L1 S100P
ATF4 PEG3 SLC38A2

Down-regulated or lower (31):
- FUT4 (fucosyltransferase 4)
- CD24 (CD24 molecule)
- FZD7 (frizzled class receptor 7)
- TFRC (transferrin receptor)
- PHLDA2 (pleckstrin homology like domain family A member 2)
- PEX11A (peroxisomal biogenesis factor 11 alpha)
- HOXA10 (homeobox A10)
- EPCAM (epithelial cell adhesion molecule)
- SIRT3 (sirtuin 3)
- MCUR1 (mitochondrial calcium uniporter regulator 1)
- CDC42 (cell division cycle 42)
- ALAS2 (5'-aminolevulinate synthase 2)
- CXCL14 (C-X-C motif chemokine ligand 14)
- CCND1 (cyclin D1)
- ANKRD36B (ankyrin repeat domain 36B)
- ADRB2 (adrenoceptor beta 2)
- GALNT3 (polypeptide N-acetylgalactosaminyltransferase 3)
- CA2 (carbonic anhydrase 2)
- HTATIP2 (HIV-1 Tat interactive protein 2)
- LMO3 (LIM domain only 3)
- MUC1 (mucin 1, cell surface associated)
- TNC (tenascin C)
- CDC25A (cell division cycle 25A)
- LGALS3 (galectin 3)
- BMP4 (bone morphogenetic protein 4)
- MICAL2 (microtubule associated monooxygenase, calponin and LIM domain containing 2)
- GATA3 (GATA binding protein 3)
- SPP1 (secreted phosphoprotein 1)
- SMURF2 (SMAD specific E3 ubiquitin protein ligase 2)
- POSTN (periostin)
- SLC4A1 (solute carrier family 4 member 1 (Diego blood group))

Gene set: LJP006 MDAMB231 3H-PD-173074-10
